Organism: Homo sapiens
Source: Enrichr library FANTOM6 lncRNA KD DEGs
Set type: genes differentially expressed after knockdown, knockout, mutation or overexpression of the named gene
Resource: https://fantom.gsc.riken.jp/6/

Up-regulated or higher (61):
NFATC2 BDH2 RPL6P27 PRR5-ARHGAP8 GREM1 EPHB3 KLF2 DHRS12 KRTAP1-5 KAT2A CDR2L C14orf132 HEG1 PLA2G6 IL7R TRIM47 NOG DNAH10 PLXNB2 RPL41P2 AOX1 SNORD59A HTRA1 PTX3 CES4A
RPL7AP6 ARHGAP8 F3 INTS5 ADCY4 BDKRB1 IGDCC4 MMP11 KCNJ5-AS1 TGFBI RBMS2 RNU5E-6P UGCG TMEM68 WTIP IFFO2 CBARP RNU5E-4P VSIR RNU2-11P RPS2P7 LAMA5 IGFBP4 APOD CPA4
SYT11 LIF GALNT15 IGFBP7 ZCCHC14 ZHX2 CCDC68 MEST MAPK11 ANKRD42 NUDT14

Down-regulated or lower (78):
- SLX4IP (SLX4 interacting protein)
- CDC6 (cell division cycle 6)
- SCML2 (Scm polycomb group protein like 2)
- IDH3A (isocitrate dehydrogenase (NAD(+)) 3 catalytic subunit alpha)
- LDLRAP1 (low density lipoprotein receptor adaptor protein 1)
- H2AC11 (H2A clustered histone 11)
- FIP1L1 (factor interacting with PAPOLA and CPSF1)
- ZNF724 (zinc finger protein 724)
- FADS1 (fatty acid desaturase 1)
- HMGB3P6 (high mobility group box 3 pseudogene 6)
- DCTPP1 (dCTP pyrophosphatase 1)
- ZWILCH (zwilch kinetochore protein)
- HIVEP2 (HIVEP zinc finger 2)
- H2AC25 (H2A clustered histone 25)
- CDCA2 (cell division cycle associated 2)
- CLN6 (CLN6 transmembrane ER protein)
- NPTX2 (neuronal pentraxin 2)
- ZNF730 (zinc finger protein 730)
- IQSEC2 (IQ motif and Sec7 domain ArfGEF 2)
- ESCO2 (establishment of sister chromatid cohesion N-acetyltransferase 2)
- PLS3 (plastin 3)
- ZNF850 (zinc finger protein 850)
- ECHDC1 (ethylmalonyl-CoA decarboxylase 1)
- HOOK3 (hook microtubule tethering protein 3)
- IQCH-AS1 (IQCH antisense RNA 1)
- TMPO (thymopoietin)
- AGPAT5 (1-acylglycerol-3-phosphate O-acyltransferase 5)
- OIP5 (Opa interacting protein 5)
- LRRC51 (leucine rich repeat containing 51)
- RFC4 (replication factor C subunit 4)
- TTLL11 (tubulin tyrosine ligase like 11)
- HMGB1P5 (high mobility group box 1 pseudogene 5)
- SKA3 (spindle and kinetochore associated complex subunit 3)
- CCDC34 (coiled-coil domain containing 34)
- IGFLR1 (IGF like family receptor 1)
- CCNA2 (cyclin A2)
- DDX11-AS1 (DDX11 antisense RNA 1)
- MPV17 (mitochondrial inner membrane protein MPV17)
- HAUS8 (HAUS augmin like complex subunit 8)
- MTG2 (mitochondrial ribosome associated GTPase 2)
- FAH (fumarylacetoacetate hydrolase)
- ORC6 (origin recognition complex subunit 6)
- VCAN (versican)
- ZNF714 (zinc finger protein 714)
- SLC36A4 (solute carrier family 36 member 4)
- GLB1 (galactosidase beta 1)
- PPIH (peptidylprolyl isomerase H)
- CPAP (centrosome assembly and centriole elongation protein)
- MIR4435-2HG (MIR4435-2 host gene)
- MTX2 (metaxin 2)
- TMSB15A (thymosin beta 15A)
- CCNYL1 (cyclin Y like 1)
- CENPU (centromere protein U)
- CENPF (centromere protein F)
- MND1 (meiotic nuclear divisions 1)
- NALF1 (NALCN channel auxiliary factor 1)
- SIGMAR1 (sigma receptor chaperone 1)
- PIGB (phosphatidylinositol glycan anchor biosynthesis class B)
- CKS1B (CDC28 protein kinase regulatory subunit 1B)
- SUCLG2-DT (SUCLG2 divergent transcript)
- ABCB7 (ATP binding cassette subfamily B member 7)
- DYM (dymeclin)
- CCDC150 (coiled-coil domain containing 150)
- SCCPDH (saccharopine dehydrogenase (putative))
- DYNLT2B (dynein light chain Tctex-type 2B)
- GMNN (geminin DNA replication inhibitor)
- ZNF85 (zinc finger protein 85)
- TUBB2B (tubulin beta 2B class IIb)
- SCN9A (sodium voltage-gated channel alpha subunit 9)
- MAPKAPK5-AS1 (MAPKAPK5 antisense RNA 1)
- HAT1 (histone acetyltransferase 1)
- CENPN (centromere protein N)
- SKA1 (spindle and kinetochore associated complex subunit 1)
- RTN4IP1 (reticulon 4 interacting protein 1)
- PABIR3 (PABIR family member 3)
- RABGAP1L (RAB GTPase activating protein 1 like)
- AHCYL2 (adenosylhomocysteinase like 2)
- ADAMTS4 (ADAM metallopeptidase with thrombospondin type 1 motif 4)

Set: MAPKAPK5-AS1-ASO_G0234608_AD_04-DEGs
